Organism: Homo sapiens
Source: Enrichr library LINCS L1000 Chem Pert
Set type: genes differentially expressed after treatment with a drug or compound
Resource: https://clue.io/

Up-regulated or higher (58):
AAGAB, AASS, ACRV1, ADH5, AFM, ANK1, ANKRA2, AOX1, APMAP, ARHGAP12, ARMC1, ATF1, ATF2, ATG13, BEND5, C2orf68, CASKIN2, CCL5, CDHR1, CENPN, CLN3, CRADD, CSH1, CYP2R1, DDX19A,
DHRS12, EDA, EHMT1, EP300, ERLIN1, FOXI1, FSHB, GAPDH, GHR, GNL3L, GRN, GTSE1, HDGFL3, HEBP1, HGD, HLF, HLTF, HMBS, HNRNPH3, IFNA2, JMJD7, KLHL35, MELK, MTERF3, NPY4R,
PKP3, PPP2R5D, PTK2B, RAP1GAP, RERGL, SMC1A, SNHG20, VAV3

Down-regulated or lower (5):
- NRP1 (neuropilin 1)
- IFT81 (intraflagellar transport 81)
- HUNK (hormonally up-regulated Neu-associated kinase)
- FBXO11 (F-box protein 11)
- APOE (apolipoprotein E)

Gene list: CPC005 PC3 24H-bmy 45778-10.0
